CPC009 VCAP 6H-BRD-K96083840-10.0
Homo sapiens, Enrichr library LINCS L1000 Chem Pert

Set type: genes differentially expressed after treatment with a drug or compound
Resource: https://clue.io/

Up-regulated or higher (24):
- ABCC6 (ATP binding cassette subfamily C member 6)
- ADGRG1 (adhesion G protein-coupled receptor G1)
- ALOX5AP (arachidonate 5-lipoxygenase activating protein)
- ANGEL2 (angel homolog 2)
- APIP (APAF1 interacting protein)
- BLOC1S1 (biogenesis of lysosomal organelles complex 1 subunit 1)
- CD8B (CD8 subunit beta)
- CDKN2A (cyclin dependent kinase inhibitor 2A)
- CEP85 (centrosomal protein 85)
- CLOCK (clock circadian regulator)
- DTNA (dystrobrevin alpha)
- EPCAM (epithelial cell adhesion molecule)
- EPM2A (EPM2A glucan phosphatase, laforin)
- FUBP1 (far upstream element binding protein 1)
- HAVCR1 (hepatitis A virus cellular receptor 1)
- HESX1 (HESX homeobox 1)
- LYST (lysosomal trafficking regulator)
- NABP1 (nucleic acid binding protein 1)
- NPRL2 (NPR2 like, GATOR1 complex subunit)
- NRTN (neurturin)
- SMARCA4 (SWI/SNF related BAF chromatin remodeling complex subunit ATPase 4)
- SYNE2 (spectrin repeat containing nuclear envelope protein 2)
- WASHC3 (WASH complex subunit 3)
- WWC2 (WW and C2 domain containing 2)

Down-regulated or lower (12):
- ANKRA2 (ankyrin repeat family A member 2)
- ATXN1 (ataxin 1)
- ATXN2L (ataxin 2 like)
- BIRC3 (baculoviral IAP repeat containing 3)
- CETN3 (centrin 3)
- CLEC11A (C-type lectin domain containing 11A)
- DPT (dermatopontin)
- FASTKD5 (FASTK mitochondrial RNA regulator 5)
- FEZ2 (fasciculation and elongation protein zeta 2)
- NOTCH1 (notch receptor 1)
- PREPL (prolyl endopeptidase like)
- SMC3 (structural maintenance of chromosomes 3)
